# AC-06-FB12_10uM

Organism: Homo sapiens
Source: Harmonizome dataset NIBR DRUG-seq U2OS MoA Box Gene Expression Profiles
Set type: drug perturbation
Association: gene-drug perturbation associations by differential expression of gene following drug perturbation
Measurement: gene expression by RNA-seq

Dose=10uM, 2,2,2-Trifluoro-N-(4-(2-methoxyphenoxy)phenyl)-N-(pyridin-3-ylmethyl)ethanesulfonamide, mgluR2 Agonists targeting GRM2 (Novartis, 9825084)

Increased expression (1):
- PPDPF (pancreatic progenitor cell differentiation and proliferation factor)

Link: https://pubchem.ncbi.nlm.nih.gov/compound/9825084
